Organism: Homo sapiens
Source: Harmonizome dataset GEO Signatures of Differentially Expressed Genes for Transcription Factor Perturbations (part 2 of 2)
Set type: transcription factor perturbation
Association: gene-transcription factor associations by differential expression of gene following perturbation of transcription factor
Measurement: gene expression by microarray

Increased expression, continued:
SDR39U1, MPDU1, SERAC1, HAUS3, UBR5, LRRC8C, ERAP1, KIF1B, TLL2, ARID5B, CYB5R3, ZRANB1, MTSS1, TPRA1, ZHX1, TMEM37, PCM1, TM2D1, ATXN10, UCHL3, PBRM1, PNPLA4, TARBP1, MAPK8, VPS52,
ZNF224, ZFR, KAT2A, TUBA1A, CHAT, DCAF13, IFT52, APPBP2, DCLRE1A, MAP2K6, GNAS, COPG1, SP110, HIRIP3, NIPA1, NAP1L4, EPHA7, ZBTB33, CEP43, FBXO3, MED13L, JAZF1, ZBED10P, RASGRP1, RUMY1,
SENP8, GOPC, B4GALT6, CDC14B, SSRP1, WNT3, CUL1, ZNF777, LOC285812, GTF2H5, TRA2A, HAUS7, NUFIP2, TTC39C, STARD5, UBR1, TNFAIP8, MOV10, ATP9B, MFSD12, LOC100233156, CHP1, ATF6, PNMA2, NADK,
SPRYD7, DUSP22, TMEM185B, TSPYL5, FAM53C, CYP2J2, NUDCD2, KDM3A, MTR, WASHC5, GMDS, MACROH2A1, GLUD1, TMEM106C, ATOSB, ARFGEF1, DDX6, H2BP1, PKD1L2, BOLA2B, PLAGL1, CLNS1A, E2F2, GDF11, HIP1R,
CDYL, SIGIRR, PRPF38A, TAF1A, RTN4IP1, ELP2, NIPBL, PSMC5, ASRGL1, KCTD3, CCDC125, MT1G, CWF19L2, PRKDC, LSG1, DLX2, FKTN, GLRX3, OR10H3, DYM, MATCAP2, CPEB4, FITM2, SLAIN2, ELOVL2,
ST6GAL1, C19orf33, DNAJA2, FER1L4, ATG101, RMI2, NFYA, YWHAZ, CNPY2, ELF4, CISD2, PLBD1, UBTF, TCF3, CMTM3, HDAC11, ATP5F1A, APRT, MTA1, FBXW9, MAPRE1, AIP, CAMKV, PEX39, DPY19L1,
ETFDH, CSNK1E, PLRG1, NOTCH2NLA, GPR180, CAP1, CPSF1, ATF7IP, CIART, RNF44, DLEU1, VWDE, SAMD5, SWSAP1, CDS2, SPART, MLKL, CCDC85C, IQCK, DAP, POMGNT1, NAP1L3, ANKEF1, ZNF586, FER,
PPM1G, UBE3B, MAST4, EIF2B3, CENPF, GPI, SENP5, H2BC12L, PLLP, PLIN2, SMARCAD1, CCDC126, RPL29, SLC1A5, SELENOK, MND1, MATCAP1, UBE2A, EPHX4, CPEB2, H2BC6, CRACR2A, LAPTM4B, TFG, KDSR,
MCCC2, NAA38, MAP3K2, CHMP1B, GRPEL1, RDM1, LIN7A, SNHG7, BSG, GPN2, ZMYM4, RPS6KA3, FAM47E, IFT80, APBB2, DCAF7, MAVS, DIDO1, IFT57, COQ3, FMNL2, PIGV, MPPED2, TOE1, MFF,
EFHC1, CNEP1R1, ZNF638, TCTN3, ZC3H7A, RRAS, CEP112, KIF15, USP4, CPEB1, ZNF655, CCT8, PTK2, HSPB8, RAB3D, LCMT2, ZNRF2, TMEM17, NDUFS2, GSTT1, RUFY3, CRIPT, TMTC1, RSPH10B2, TFB2M,
CKLF, FKBP1A, CDC25A, NECAP2, C1GALT1C1, VDR, RPL7L1, HCG11, KLF7, ATR, CELF2, MR1, H2AC25, PSENEN, SIX1, HEATR5A, MICB, LAMC1, ENPP1, RAB8B, LOC401317, LOC100130456, SOBP, FSD1, GLS,
MDK, CLIC4, PCP4, NEFL, CDK17, JKAMP, GINS2, DZIP3, ATM, MAN1A1, SF3B5, SMIM8, CNGB1, PHF21B, PLEKHB1, DOK7, PPP1R14C, TAX1BP3, DHFR2, CFAP69, SCRN1, PSMD2, SLC30A4, SOX12, PASK,
CAPZA1, SH3BP4, RCAN3, SH3GLB2, TINF2, DCPS, ZC3H3, ULK3, MZF1, IRF5, CHTF8, PLCL2, PTTG1, BDP1, SLTM, MTOR, PPP1R1A, ATP5MC2, UNC5A, LRRC59, IGIP, PRKAR1A, NUDT4, PLAC1, FLNA,
ICMT, MPZL3, PARP12, GPR137B, ESYT2, BRCA2, IFT70A, CD109, MOSPD1, FTH1, PPP2R2C, YPEL3, JPT2, SMAP2, PRRC1, RIPK2, RTN1, FANCI, HDAC1, PLK4

Decreased expression (1937):
SKIL, NAGLU, ALDH9A1, MANBAL, HIF1AN, AARSD1, CCNY, MAFF, TRPS1, WDR83OS, PPP2CA, PDCD4, ZNF486, APIP, SF3B1, HSPA13, OGG1, NDUFC1, ERLEC1, DHPS, RNASEK, SERGEF, DNAJA3, FNTB, LOC100049716,
ZPR1P1, PRIM2, OSBPL1A, CCDC71L, MARCHF7, SPRN, CPAP, LOC284926, PSTPIP2, AZGP1, PSMD12, MSN, PCDHB13, RFC5, WHAMM, HYI, RPL39L, DDAH2, OPA3, FGFRL1, TTC9C, R3HDM2, FGD4, SMIM1, SMARCD3,
ZSCAN12, GANC, CDK5R1, RPP30, CREB3L1, TMT1B, PKP4, ZNF593, BLOC1S4, ZSWIM7, SPSB2, FAN1, PNISR, TYK2, DNAJB1, HOMER1, TOR1AIP2, SAGE1, ATXN7L1, BLMH, SOCS4, HLA-B, POLG, LOC646214, ZNF512,
PPIB, SKI, ALAD, MDH2, RPH3AL, PPP1R3E, PPARGC1B, RGS22, UBR4, FAM149B1, SOCS6, CHCHD6, RALGAPB, UGDH, APOBEC3C, RMND1, MSRB3, EP400, BUD31, ZNF608, PRR30, LRP3, SGMS1, TCHH, ATP13A2,
SOX9, AKAP8, PCOLCE, MDC1, BBS10, ZBTB35, DRICH1, SRRM1, DUSP7, RXYLT1, HMGB1, ADISSP, RTL6, DDX31, HTATSF1, RAB3C, BAIAP2L1, SLC25A21, MTA3, IPPK, EIF4EBP1, OAZ2, LOC257396, TMOD2, SNAP29,
ECPAS, NAB1, TRPT1, ACBD6, TCF12, SLC4A11, ELOVL5, UTP14C, CYB561D1, NCOR2, JARID2, PYCARD, PELI2, CTSV, USP14, MYO1E, STEAP2, ABCE1, CAV1, FGF7P3, FHIP1B, ETNPPL, YTHDF2, TLE2, MRPL39,
VAMP3, BAZ2B, TRIM69, SPANXC, NENF, FKBP4, SMPD2, ARL16, ARMCX6, RITA1, SARS2, WDR20, PLAC8, PAPSS1, FEZ2, FOXF2, PGAP2, COQ10B, RAP2B, GPR19, FAM89A, RFNG, TASP1, ZC3HAV1, KCNK5,
NOL6, STAT1, HSPA4, ZGPAT, ZNF750, CYBA, PPM1B, LYPD6, EXOSC5, HNRNPUL1, RPL28, ZFP1, TLE3, AP5M1, SNTB2, LGR5, AP4E1, UCK1, CIB2, GNA11, CNOT3, NAT14, PBX1, CSNK1D, NF1,
IDNK, GGCX, ZRANB2, MAFB, NUDT7, DNPEP, POMT2, RAB27B, SLC45A4, KCNN2, PCYOX1L, SNX8, PNMA6A, SLC2A4RG, ASH1L, TMEM158, LSM6, CROCC, MFSD6, BCR, FBXL4, DLEU7-AS1, PPP2R3B, NCAM1, XPO1,
OGFOD1, LIN9, MRPS21, NSFL1C, CCNB1, GRM5, ZNF691, ETFBKMT, FBRSL1, TTC17, UNKL, KIN, SCARB2, BLOC1S6, SKIC3, GLUD2, DIPK1B, SGPL1, HARS1, KLHL5, NCR3LG1, ATP11A, SAP18, PET117, INO80D,
PABPC1L2B, UBE2E3, CHCHD10, TNRC6B, GPANK1, CDC42EP4, INTS11, EMB, GFM1, XPO4, CCDC149, PBXIP1, CASP7, FEM1A, NUP50, IMMP2L, EIF2S2, TDG, LOC100506314, ANKRD9, RABGAP1L, EMC7, RAB15, WDR6, CMTR2,
MLLT6, RPL36A, S100A13, SQLE, VSX1, HLA-DMB, RIPPLY2, CNPY3, USP13, TMEM164, SGCG, SERTAD1, ABHD3, ATP5PO, ATG4A, C17orf100, ZFHX3, MOXD1, PATJ, SDHAP2, MARVELD2, PPP2R2D, TNFRSF10A, COPS4, LMNB1,
INPP5A, AMZ2, HILPDA, ZC3H12C, BUB3, KIAA1143, TESC, ZNF10, PRR14, DENND5A, PIGX, PRR11, DOCK8, FOXK2, DUSP11, MTREX, CEP350, FBXL16, TMEM60, MIGA2, BLOC1S3, GORAB, LOC389834, RIT1, WT1,
THAP4, GNG11, RBM14, CEP83, GCFC2, TMX3, EID2, NOC2L, MTRES1, NUCB2, SPATA33, PAQR6, NAPG, CAT, ATP8A1, CXXC1, KLHL36, POLR2E, SLC7A2, OAZ3, SLC35F5, TMEM25, MALAT1, RC3H2, S1PR3,
ILF2, IGSF9, TRAPPC3, REEP5, NR2C1, SCARB1, SEMA4G, BRCA1, RXRB, ABHD11, GRAMD1C, DLG3, LETM1, SYS1, RB1-DT, BARD1, ZNF114, ZNF324, NAA30, CHST2, TRIM3, AHSA2P, CYRIB, LOC729839, ZNF584,
PRP4K, MKLN1, NMNAT1, PABIR2, RBL2, SREK1IP1, PER3, DDAH1, ZNF256, UNC119, ZNF420, NEK6, AHSG, MLLT10, HLF, CRIPAK, NID1, SNRPE, FAAP20, PDHA1, RFX7, SPOCK1, DENND4A, NNMT, PGBD2,
RPLP0P6, ALOX15, GTF2H2B, RASSF5, TRIM24, KDM2A, NAE1, ZNF292, CLEC12A, MED28, ANO5, RPUSD2, CRYBB2P1, SEC62, CFAP206, NDUFV3, ENTPD7, SPATA18, C7orf25, UROS, PKD1L1, ZDHHC24, NSL1, LUZP6, METRNL,
PHF2, HDLBP, UBXN8, ITFG2, CA8, TMEM186, PSMD11, ZNF518A, HSD17B1, CCAR1, SAE1, GFM2, RRP7A, KDM5B, RAB27A, RABGGTA, SIK1, XK, MPG, TPPP2, ADH5, TTYH3, PARVB, KRTAP19-1, MAP2,
NKX3-1, MORN4, WARS2, MKNK1, MT-CO2, PNMA1, POLA1, OTUD4, LOC100506844, CENPW, PRPF39, TUBA1B, AKR7A2, PSD4, NECAP1, TTLL11, COX14, C2CD2, ADORA1, NDUFA7, PROS1, TRIM9, METTL8, GSC, PRXL2B,
KIF16B, SLCO5A1, DNTT, GABPB2, CHPT1, MRPL52, CCS, NPAT, PAX5, PHOSPHO2, CLSTN1, TPM3, WDR46, USP3, PCDH8, CD79B, GAB2, OAT, TMEM9B, MIA3, EVI5, CMAS, CWF19L1, SMG8, PSMC3,
STXBP5L, TRIM38, ZBED5-AS1, ZNF410, CEP192, ADAMTS5, CCDC102A, TMEM86A, DNAAF5, ARLN, TPCN2, PRPF40A, C1orf198, ID1, H2AC11, DENND2C, CASP8, RHBDF2, FBXO9, MBTPS1, CDC6, SRGAP2, TYW3, CAPZA2, UAP1,
HLX, ARL15, PCED1A, GALNT6, EOLA2, MSX1, SIRPA, RELL1, KLHL9, DKK3, RILPL2, MIOS, SETD2, NR2F1, LMAN2L, IFNGR1, NDUFB10, IGLJ3, FKBP10, POC1A, PDE6D, HNRNPA1, KDM4A, TLCD1, CEP170B,
MMAB, FASTKD1, PLEKHG7, GAK, RAB11A, ZSWIM8, TSPAN15, C18orf32, EPS15, FAIM, PES1, LMBRD2, SLC50A1, ZNF362, ZNF395, FAM120AOS, ZNF594, TNPO1, PPP1CB, NGLY1, MBOAT1, GCSHP5, YTHDF3, SARAF, TMEM51,
ETNK1, GRK3, ZEB1, SLC7A6OS, LGALSL, ANKRA2, DENND11, RBL1, SLC18A2, RALGPS1, PIK3AP1, RAP1GAP2, MID2, TNNT2, SNN, KLHL24, LRIG1, PIK3R1, UQCC2, EPS15L1, LOC149373, TM9SF2, STIM1, ANKRD6, UQCR10,
CRLS1, MIRLET7D, LOC646903, IFNAR2, UBR2, GOLPH3L, AURKAIP1, CCN6, GMEB2, FANCC, LIN7B, CHI3L1, DHRS12, SMARCB1, NEK7, ERLIN2, LPAR3, GPR160, TM2D3, THBD, SRPK1, NAT1, PROK2, PEX5, SLC39A10,
EXOG, RPL10L, DLAT, TESK2, MSRB1, ABLIM1, OS9, RSAD1, FBXL12, HLA-DOB, ZMYM1, CST9, NBEA, EIF4A2, CACTIN, TTTY12, CLASP1, NCOA1, DTWD1, RWDD2A, SEC23B, NCOA7, GTF3A, KIF23, LRRC2-AS1,
PTX3, SPOCK3, TMPRSS3, DYNC2LI1, ATP6V0A2, PRKG1, LOC644450, IFI6, STC2, CRYGD, ACLY, EPHA4, PACRGL, SNX6, WTAP, VPS4A, PRKCD, LOC150051, POGZ, TPGS1, ZNF706, BMP3, NINJ1, PRELID2, LAD1,
ZBTB24, ABCC4, TXNDC17, ATG9A, FOLR1, SDK1, TOM1L1, NBPF4, EDEM1, CAND1, TRAFD1, TCP11L2, PPP2R5E, ZMYND19, SUN2, POLR1B, ACTR3, GOSR1, ASB4, MLH3, PITPNB, ZSCAN30, ESRRA, KTI12, PIGK,
SEC11A, SEC24B, ZNF558, CD99, ABCC5, TNPO2, DCAKD, BCL7C, CCR8, HP1BP3, SRI, VMA21, ZNF322, SPSB3, AGAP1, FOXP2, BSPRY, ZCCHC3, CDC50A, HSPA14, MANEA, AP3S2, CSNK2A2, ZBTB10, UTP25,
CC2D2B, MAPK14, GPRC5C, MRPL27, NECTIN2, PIK3CB, KCTD18, PEX19, ADRM1, ZNF805, MIMS1, ZNF25, DNAJB11, TMEM117, RSF1, HOXA10, PROSER1, NUDT16L1, ADCYAP1R1, SF3B6, MRFAP1L1, ALG14, CSTF1, LATS2, RBPJ,
LSM5, CDC20, HNRNPH1, OFCC1, CFAP418, NRIP3, PIK3R3, RALA, RPLP0, PRKCQ-AS1, ERRFI1, SAMD4B, PLSCR3, TSPYL4, KLF16, DUSP3, DDX5, UBAC2, TSR3, ARG2, PVT1, PIGC, DNAJC6, GM2A, SLC39A14,
METTL2A, GATA3-AS1, BAMBI, SLC16A9, NDUFAF7, SMC4, MEAK7, GRB10, FAM110C, PPP1R9A, COL4A5, FAM120B, DLEU2L, CBLB, TMEM154, GNAL, ZNF254, HMGCS1, EMC9, GNAI1, ABCB1, LMF2, CENPM, DRC9, DESI1,
ZFYVE16, MBOAT2, HOXB9, PTP4A2, LRP1, FUCA2, INAVA, ZXDB, FAF1, G3BP2, AGAP2-AS1, PSAP, SULF1, NUDT12, FAM219A, CCDC106, VPS33A, LOC153546, RAPGEF2, PNO1, PGK1, MAP4, CEP78, LINC00592, MALSU1,
WIPF1, EHF, CARHSP1, ANP32A, TRAPPC13, BFAR, LANCL1, VEZF1, LINC00467, LOC646268, ZNF329, ZNF462, ZNF589, CC2D1B, LEPROT, ZNF785, TMEM231, ATG5, STT3B, ZBTB3, TP53BP1, ERN1, AMBP, SLC16A1, TTC28,
SNAI2, CCDC32, ACTR5, SRSF9, C3orf70, ARID4A, GCHFR, STARD7, IFT46, JMJD1C-AS1, ABTB3, NUP205, BCAM, THAP12, RABEPK, AP5Z1, MCM2, SPINK5, SPINK2, HMGB3, IKBKB, SCAMP5, RNF115, FBXO45, PURA,
INTS5, DLEU2, MGLL, JPX, PPA2, ANAPC7, LINC00308, IL17D, PITX1, MAP3K9, CFLAR, B4GALT5, LOH12CR2, SPOUT1, RHBDF1, C6orf62, ALDH16A1, SYP, BCL2L1, NUDCD1, MSL2, UBE2J1, FECH, GPX1, NASP,
NDST2, KIAA2013, ZC3HC1, TCEA3, GAS5, MAP3K7, TMEM192, CCSAP, ALDH1A3, C2CD5, AKR1A1, MBD1, PSMB9, CIAPIN1, GSR, SHISA9, TRIM7, DONSON, GMIP, MRPS23, EFNA3, UBR7, TXNDC16, NCSTN, KIZ,
RHOU, FASTKD2, FGF18, COPB2, PRKD3, STOX1, ZBTB26, REXO4, AAGAB, PPIP5K2, SENP2, LOC100506922, ZNF443, MED25, PTPN3, NIBAN2, SMPDL3B, ST6GALNAC4, NDUFB4, GLDC, KLF9, PCIF1, NRXN3, PREP, ABCA12,
CYP3A43, ADRA2C, KIAA1217, MMGT1, LRRC34, NUDT14, MCEE, PCDHB14, OR2F2, NCAPH, DDX19A, MB21D2, TIFAB, RRP15, PLAT, OGDHL, PCLO, ZDHHC21, PIAS2, RAD51, FABP6, YIPF5, ORC2, NLGN1, GLIS2,
CYB561A3, PQBP1, MTCL3, MED14, RSBN1, TBC1D8B, VPS26A, BID, SLC5A3, SPIN1, PCBP1, EEF2K, HACD4, ZSCAN2, KLHDC2, CDC14A, CDK4, OSGEPL1, NUDT22, LOC100093631, MAN2C1, PCNX1, PEDS1-UBE2V1, TGS1, HSPA1L,
UGGT1, NUDT9, MRPL30, TMEM42, ZNF605, XIST, RERE, AHRR, POLDIP3, RAD50, HSP90B1, TRIQK, CCNQ, RAB39B, ATXN3, DUSP9, WDPCP, ZNF416, PCLAF, SYCP2, SLC27A1, NCKAP5, PHYH, CENPS, NFKBIB,
RBM28, PGBD5, GABPB1-AS1, BIRC6, GNPDA1, NCOA4, FUS, PPCDC, PCDH7, RNPS1, SPNS1, HEXIM2, SLC15A1, SRM, FNIP1, FBXL19, ZSCAN25, RBP1, CSNK1A1, CLU, MED8, NPR3, RPL13, USP20, SNHG15,
VAMP4, SKIDA1, CCDC88C, HAT1, RBFOX2, ATRAID, SLC25A43, CAPN15, MPP4, TZMP1, VPS53, LAMB2, STON2, CSE1L, USP51, NUP98, TXNL4B, PTGER4, NAMPT, TECPR1, MICU2, SUB1, ICAM3, STRA13, ABHD10,
CUX1, NID2, COL4A6, PDPK1, BRF1, IMPDH1, VPS13B, KCTD1, RNF19B, TST, PGPEP1, GALNT4, CDC123, RIPPLY3, SREK1, MTX1, ZNF592, LMNB2, MEIS3P1, RPL10, NAIP, RAD54B, HOXA3, CCDC25, SERINC3,
RXRA, RNASEH2B, HMG20A, ROPN1L, IKZF2, TASOR, BRINP2, SRSF12, SLC27A4, EGLN2, SLC35G2, DEPDC5, RYK, EIF3J, BRAF, ELMOD1, DGKQ, FAM162A, TMEM87B, CTCF, PRPF4, RNF4, WDR33, NANP, PLPP1,
NDRG1, EIF2AK1, H3C6, LIMK2, SEC63, ZNF100, ZNF281, ST6GALNAC2, NFIB, ZNF112, BRSK2, WDR77, PRKRA, KAT5, HAUS6, CCT5, NME7, IFI16, RCBTB2, COQ10A, LOC642776, ANAPC1, POLA2, PCNX4, ASB8,
GSDME, BCLAF1, CEACAM1, POGLUT2, HDDC2, RGS1, UHRF2, SHOX2, TK2, CKB, MYH9, HLA-E, ETHE1, GRB2, CHMP7, PFKM, MRM3, TGIF2, HDAC6, RTF2, ADAMTS3, CHKB-CPT1B, PTGFRN, ATP5F1D, RIN2,
TRADD, VPS39, ACTRT3, SNRPB, GLE1, IFT27, POP4, BCL2L13, TEAD1, EGR3, ETS2, MPND, RREB1, VIM, SLC29A3, TCHP, TADA3, EIF4G1, AP2A2, TTC39A, EPHB2, NUP155, JAKMIP3, RUVBL2, GABARAPL2,
NDUFS1, CALCA, PCED1B, SPIN4, RANGAP1, ACTR1B, MTARC1, ZNF33B, PKN3, TCP10L, ADIRF, TAP2, DST, SERP2, BORCS5, GSKIP, HSPB1, PGRMC1, MRTFA, TUBGCP5, H4C11, RNPEP, SHPRH, LPAR1, ANKRD39,
MAP6D1, RNF43, CEPT1, KLHL2, TRIM68, ABHD14B, PBX3, ATE1, PGRMC2, CLIC1, PRR13, FAM13C, CNBP, DCAF8, ERO1A, CD24, TCEAL1, KLF4, SNX16, DHX37, NOL4L, DISP2, CDC37L1, ZZZ3, TOMM20,
TBC1D10A, F8A3, SMU1, PSMA5, EEIG2, NEIL3, ZHX2, DHTKD1, SBF1, COX4I1, DHDDS, SAP130, INVS, FLT4, SNHG11, FOXB1, CDC45, JAG1, GABPA, ZBTB43, ARMC9, NFATC2, SEMA4B, RBM19, ST3GAL1,
PRKCH, POLR3E, ANKRD1, PRKRIP1, IAH1, CDC42SE2, MTPN, GPRC5B, CNTNAP2, TIMM10, SLC9D1, EXO1, RPPH1, MRPS7, SPANXA2, PGAM5, SNHG20, S100A8, TBC1D1, HOXC10, TLCD5, ARNT2, MED20, C12orf75, RAD51B,
OSBPL10, PMVK, MED23, H2BC7, TMEM181, TXNRD2, VAC14, STRADB, TRIM16, NDFIP2, TNFSF10, SELENOW, PRDM6, ZSCAN9, GGT6, BLNK, GCA, SCFD2, PDGFA, LAMA4, GSS, SIGLEC15, ZFP62, PLAAT3, ZNF721,
FAM3A, EDEM2, TDRD3, CRTC2, SSBP1, MSANTD4, ANKS3, BIRC5, LITAF, PPTC7, TAOK3, PDE6B, LINC00115, RNASEH2C, CDC42SE1, PCBD2, TP53, MRPL23, CYP2R1, IFRD1, BDH1, TXNRD3, SLC44A1, SLC16A14, NTMT1,
MMP8, ACAD9, GPR107, KCND2, AP1G1, APOBEC3B, ST6GALNAC5, ID4, EFNB3, VPS37A, STX7, SLC25A42, NOA1, PDLIM3, RPF2, COMMD10, MRPS30, C11orf42, EBF3, TK1, RBM10, MT4, CREB5, SLAMF1, USP30,
GABRD, DANCR, SRSF4, COX6A1, NDUFAF6, SSH2, SART3, EEF1D, KCNN4, NDC1, PGGT1B, DNAJC27, GDE1, PPIL6, ACSS3, SEC24D, SLC35E1, CCNO, ENO2, DYRK1A, RNF14, ZNF189, LOC284023, CCNG1, LDB1,
MRPS12, CYP20A1, TRAM2-AS1, TRIM36, ACCS, NKTR, SRPX, PKIG, EIF1AX, JAKMIP2, EAF2, ZNF365, GNG5, FAXC, RCHY1, DUSP16, MADD, CEP63, MECP2, PCMTD1, RASD1, ATP11B, NUP160, EIF3A, MYO6,
ARNT, TARDBP, P3H4, NIPA2, GDF15, ACAD8, PPP1R7, RAB1A, SCYL1, PHYHD1, CCDC47, CREB3L2, ZNF280D, NPTX2, POLI, C2CD3, HERC3, HMCES, LSM2, HTT, PSMG3, DTD1, DYNC2H1, GPRASP3, TMEM98,
DHX29, KICS2, NDUFV2, NHP2, PLK2, UFL1, SAYSD1, NCLN, ATOX1, DECR2, NDST1, CFAP97, ENPEP, MECR, PXDC1, MAN1B1, ECHDC2, ZIC1, ING2, PCBP1-AS1, SOWAHC, MOSPD2, BTN3A2, AARS1, FBXO21,
NDUFA10, TNFRSF25, KATNBL1, VPS50, NFX1, HS2ST1, BNIP3, ZDHHC3, LOC100128751, SLC39A4, DCAF16, RASSF3, EIF2AK2, AFG2B, ST3GAL4, EOGT, IL15, MIS18A, COQ2, FAU, SLC48A1, LOC154761, GCOM1, NUTF2, BASP1,
PSEN1, NCBP1, MAPKAP1, MRS2, TAB2, ZNF747, NRCAM, ITPRID2, FZD8, IBTK, TDRD7, TMEM234, DLG5, EED, GOLT1B, ANKRD22, IMPACT, TJP1, EXOSC10, HMOX2, TMPO-AS1, POLE3, NCOA5, NKRF, UCHL1,
CEBPD, IL6R, SAV1, GUCY1A2, CHIC2, SNRPF, SDHD, ZNF277, MAPT, PAFAH1B3, PTER, TATDN2, FCF1, IQCJ-SCHIP1, TAPBPL, CSAD, CENPK, SULF2, AS3MT, CBFB, SESN3, ZCCHC8, MEX3D, LCA5L, MRI1,
PRRC2B, PLGLB2, HPSE, NFATC2IP, LOC729810, AIF1L, SUPT4H1, TAF9, HEATR6, RNF181, RNF121, OSGEP, PTK6, MRPL18, PRDX3, STRN, RBM11, CYP2W1, DEMA1, GSPT1, RNASEH1, MSH3, BACE2, UBXN1, HLA-G,
EPHX2, MICALL1, SCMH1, UBFD1, FNBP1, PGLS, AGPAT4, GAA, LLGL2, GPX4, NCOA3, UBE2G2, HOXD11, SORD, LENG8, SLC25A46, CPNE2, DGCR8, AASDH, ATRIP, RBM22, FLJ23867, MTHFD2, SUSD6, RPL41,
G6PD, GNB5, ADGRV1, ACP3, CLTA, PYGL, HOXC9, HSDL2, TUBGCP3, CAMSAP1, ZBTB39, RAB3GAP2, MGME1, WDR74, SENP6, FAM171A1, HMOX1, KIF11, PABPC1, ETFB, JAM3, PCCB, VPS26B, ACTR2, MTFP1,
MAP4K4, SFXN1, VPS51, THAP3, SUPT3H, LOC400099, CTNS, FGD3, HMGB2, POLR3H, STRADA, NIP7, TOX4, DGLUCY, TMEM254, PWP1, CFL2, GRIPAP1, FRMD4A, DIS3L, MZT2B, SPAG1, SLC25A19, EOMES, TTC13,
SYF2, ESR1, VTI1B, LOC389906, ZMPSTE24, NDC80, HCFC2, APMAP, ABI2, WDR75, FGF12, WHRN, ATMIN, NPHP4, PCGF5, PAK2, JADE2, EME1, ROR1, TNFRSF1A, PRDX1, LYSMD2, CALML4, PRCP, CACNB4,
ZNF211, FASTK, TMEM18, DARS2, ALKBH5, GOSR2, ILDR2, TBC1D20, TRIM2, FANCM, PRR16, SMC1A, SRSF1, NECTIN3, PTBP3, WDR76, LOXL1, CEP19, PAK1, MS4A1, TFAP2A, ZNF200, SLC2A8, SPEN-AS1, PRIM1,
ZC3H14, HNRNPD, TROAP, MSH6, VWA8-AS1, PPL, PHACTR2, NADSYN1, PLK1, ZNF280C, LARGE-AS1, POLD3, TFAP2B, ZNF232, AGO1, KREMEN1, ZSWIM5, ATP6V0A4, PTBP1, CFAP298, ANXA6, MBD2, IQSEC1, SPANXB1, ABHD4,
NRP1, FYCO1, ANGEL2, SYNJ2, ZNF580, CLYBL, GRINA, NADK2, ZRANB3, TMED1, CYP1A1, TMA16, SLC6A10P, TBC1D32, EIF1B, PREB, LOC100132884, JPH3, RBP7, GNPNAT1, TCAF1, SQOR, CCNB1IP1, ZRSR2, CPNE4,
ABHD12, BMPR2, PPP3CA-DT, CADM4, SUPT16H, NHSL3, TMEM31, FOXO6, PNPT1, SLC35E3, ATF3, LRRC73, PUM1, ZNF428, TRAPPC6B, ZCCHC24, GAD1, FAM13A-AS1, GFOD2, AKAP9, SMPDL3A, TWSG1, SLC11A2, FAM185A, GTPBP1,
PUS10, HNRNPU, STAG2, AP5S1, ACOT8, BCL10, ALDH18A1, SNX25, PSMD4, ATG4D, UBE2C, COG5, ME1, SSBP3, CANX, HERC6, LOC100289026, EGLN1, BECN1, SLC27A5, AMDHD2, CHAMP1, ATG2B, FAABTP, ARMC10,
MPC2, DAG1, EFNA1, SIK2, MIPOL1, SLC67A2, SLC25A20, CYB5D1, CLN5, CCDC82, DUXAP10, PARP11, AHNAK, HSD17B10, UBXN7, TMEM216, SOS1, KXD1, NINL, ADAM19, H2AC19, LINGO1, ZNF419, LRP6, MATN2,
TIMP2, COMMD4, POLR2D, MT1H, METTL16, POLR3C, DLL3, AURKB, TEPSIN, EAF1, AMACR, LOC100134937, TBC1D12, TRAP1, ALKBH2, UHRF1, ATP1B3, GPS1, RFX5, TMEM87A, ZNF343, RAD54L2, SLC25A24, RNFT2, BAZ1B,
TMEM68, EPM2A, SLC35G1, QSOX2, TRAPPC10, TBCK, TESK1, TAF10, XRCC4, FXR1, RNF149, ADGRD1, CCNE2, CTRL, EXOSC6, PJA2, SLC25A13, HECW2, NMT1, PTDSS2, UBE2D4, SHLD2, PRPF19, RAB9B, TOR3A,
FAM43A, GEMIN4, SNRPD1, CRLF3, SERTAD4, HNRNPK, BHLHE40, NSMCE1, CREBRF, P2RX4, DCAF6, SAMHD1, SLC38A10, ST7, RAB30, RTL10, HSPBAP1, NDFIP1, MPHOSPH6, CYFIP1, LSM4, ACD, TMEM59, MDM2, ZNF614,
NDUFS4, PYCR2, SASH1, SOAT1, MTX2, HECTD2, ATP6V0C, TMEM45A, RBM12, PHTF1, DUSP6, LINC00960, STYXL1, XPR1, MINDY4, RAB11FIP5, SPIN2B, CHRAC1, CCDC74B, TNFRSF10B, KLHL25, SNX12, RRM2B, YME1L1, RPS6KA5,
HOMER3, CYP2E1, ARRB2, CAD, DCUN1D4, CAPRIN1, SLC35A5, TTC7A, NUDT21, SUN1, CUL4B, H2BC9

Set: sin3a_22783022_mcf7_lof_human_gpl570_gds4388
Study: GDS4388
Link: http://www.ncbi.nlm.nih.gov/geo/query/acc.cgi?acc=GDS4388
